Organism: Homo sapiens
Source: Harmonizome dataset Tahoe Therapeutics Tahoe 100M Perturbation Atlas
Set type: drug perturbation
Association: gene-drug perturbation associations by differential expression of gene following drug perturbation
Measurement: gene expression by RNA-seq

Increased expression (100):
- SERPINA1 (serpin family A member 1)
- FN1 (fibronectin 1)
- C3 (complement C3)
- APOB (apolipoprotein B)
- ITGA2 (integrin subunit alpha 2)
- ITGAV (integrin subunit alpha V)
- GPAM (glycerol-3-phosphate acyltransferase, mitochondrial)
- DCBLD2 (discoidin, CUB and LCCL domain containing 2)
- VCL (vinculin)
- PLCB1 (phospholipase C beta 1)
- NKD1 (NKD inhibitor of Wnt signaling pathway 1)
- DLC1 (DLC1 Rho GTPase activating protein)
- SLC38A2 (solute carrier family 38 member 2)
- SERPINE1 (serpin family E member 1)
- MAP4K4 (mitogen-activated protein kinase kinase kinase kinase 4)
- PAWR (pro-apoptotic WT1 regulator)
- BCL2L1 (BCL2 like 1)
- ARHGAP9 (Rho GTPase activating protein 9)
- EHBP1 (EH domain binding protein 1)
- SPATS2L (spermatogenesis associated serine rich 2 like)
- FRMD5 (FERM domain containing 5)
- SVIL (supervillin)
- MRTFA (myocardin related transcription factor A)
- FOXP1 (forkhead box P1)
- ABTB3 (ankyrin repeat and BTB domain containing 3)
- ELL2 (elongation factor for RNA polymerase II 2)
- JMJD1C (jumonji domain containing 1C)
- RTN4 (reticulon 4)
- DSPP (dentin sialophosphoprotein)
- SORL1 (sortilin related receptor 1)
- ARHGEF18 (Rho/Rac guanine nucleotide exchange factor 18)
- SLC2A3 (solute carrier family 2 member 3)
- MT2A (metallothionein 2A)
- ITGB1 (integrin subunit beta 1)
- ZNF644 (zinc finger protein 644)
- DST (dystonin)
- ITPR2 (inositol 1,4,5-trisphosphate receptor type 2)
- ZFAND3 (zinc finger AN1-type containing 3)
- FNDC3B (fibronectin type III domain containing 3B)
- NRIP1 (nuclear receptor interacting protein 1)
- PTBP3 (polypyrimidine tract binding protein 3)
- GPC3 (glypican 3)
- SNTB1 (syntrophin beta 1)
- VPS54 (VPS54 subunit of GARP complex)
- PSME4 (proteasome activator subunit 4)
- FAT1 (FAT atypical cadherin 1)
- ITCH (itchy E3 ubiquitin protein ligase)
- ACSL3 (acyl-CoA synthetase long chain family member 3)
- ITGB5 (integrin subunit beta 5)
- LCOR (ligand dependent nuclear receptor corepressor)
- AKAP12 (A-kinase anchoring protein 12)
- TBC1D8 (TBC1 domain family member 8)
- AFDN (afadin, adherens junction formation factor)
- ANO6 (anoctamin 6)
- ANKRD11 (ankyrin repeat domain 11)
- CFB (complement factor B)
- PRAG1 (PEAK1 related, kinase-activating pseudokinase 1)
- TRIM26 (tripartite motif containing 26)
- BMPR2 (bone morphogenetic protein receptor type 2)
- SERPINA3 (serpin family A member 3)
- RERE (arginine-glutamic acid dipeptide repeats)
- RUNX1 (RUNX family transcription factor 1)
- PTPN12 (protein tyrosine phosphatase non-receptor type 12)
- FOXO1 (forkhead box O1)
- ENAH (ENAH actin regulator)
- ARID1B (AT-rich interaction domain 1B)
- VMP1 (vacuole membrane protein 1)
- SMURF2 (SMAD specific E3 ubiquitin protein ligase 2)
- DOCK4 (dedicator of cytokinesis 4)
- DNAH17 (dynein axonemal heavy chain 17)
- MALT1 (MALT1 paracaspase)
- TGFBR2 (transforming growth factor beta receptor 2)
- A2M (alpha-2-macroglobulin)
- GPC6 (glypican 6)
- ASAP2 (ArfGAP with SH3 domain, ankyrin repeat and PH domain 2)
- PLEKHA1 (pleckstrin homology domain containing A1)
- TM9SF3 (transmembrane 9 superfamily member 3)
- EML4 (EMAP like 4)
- SRGAP1 (SLIT-ROBO Rho GTPase activating protein 1)
- ERO1A (endoplasmic reticulum oxidoreductase 1 alpha)
- TMEM123 (transmembrane protein 123)
- TCF12 (transcription factor 12)
- MYH9 (myosin heavy chain 9)
- MBNL3 (muscleblind like splicing regulator 3)
- SAMD4A (sterile alpha motif domain containing 4A)
- TXNRD1 (thioredoxin reductase 1)
- CEMIP2 (cell migration inducing hyaluronidase 2)
- UBASH3B (ubiquitin associated and SH3 domain containing B)
- CNKSR3 (CNKSR family member 3)
- MAML2 (mastermind like transcriptional coactivator 2)
- ERRFI1 (ERBB receptor feedback inhibitor 1)
- ACTR3 (actin related protein 3)
- STAT1 (signal transducer and activator of transcription 1)
- ABCA5 (ATP binding cassette subfamily A member 5)
- TRIP12 (thyroid hormone receptor interactor 12)
- FERMT1 (FERM domain containing kindlin 1)
- LMCD1 (LIM and cysteine rich domains 1)
- IGF2 (insulin like growth factor 2)
- ANXA5 (annexin A5)
- FAM135A (family with sequence similarity 135 member A)

Decreased expression (100):
- HSP90B1 (heat shock protein 90 beta family member 1)
- DTNA (dystrobrevin alpha)
- INTS6 (integrator complex subunit 6)
- HSPA5 (heat shock protein family A (Hsp70) member 5)
- NDRG1 (N-myc downstream regulated 1)
- GBE1 (1,4-alpha-glucan branching enzyme 1)
- RPL23 (ribosomal protein L23)
- RPL11 (ribosomal protein L11)
- TFPI (tissue factor pathway inhibitor)
- RPL35A (ribosomal protein L35a)
- DDIT4 (DNA damage inducible transcript 4)
- TPT1 (tumor protein, translationally-controlled 1)
- APOA1 (apolipoprotein A1)
- SLC41A2 (solute carrier family 41 member 2)
- FTL (ferritin light chain)
- CP (ceruloplasmin)
- RACK1 (receptor for activated C kinase 1)
- GAPDH (glyceraldehyde-3-phosphate dehydrogenase)
- RPS19 (ribosomal protein S19)
- NAMPT (nicotinamide phosphoribosyltransferase)
- KMT2E (lysine methyltransferase 2E (inactive))
- SDC4 (syndecan 4)
- RPL12 (ribosomal protein L12)
- ATF3 (activating transcription factor 3)
- WDR45B (WD repeat domain 45B)
- HDLBP (high density lipoprotein binding protein)
- TMSB10 (thymosin beta 10)
- MARCKS (myristoylated alanine rich protein kinase C substrate)
- ROBO1 (roundabout guidance receptor 1)
- RPS15 (ribosomal protein S15)
- RPS8 (ribosomal protein S8)
- APOE (apolipoprotein E)
- RPL32 (ribosomal protein L32)
- H1-0 (H1.0 linker histone)
- CHST15 (carbohydrate sulfotransferase 15)
- ERC2 (ELKS/RAB6-interacting/CAST family member 2)
- SCD (stearoyl-CoA desaturase)
- CANX (calnexin)
- ZNF292 (zinc finger protein 292)
- RPL37A (ribosomal protein L37a)
- STK17A (serine/threonine kinase 17a)
- RPS5 (ribosomal protein S5)
- RYBP (RING1 and YY1 binding protein)
- BIRC3 (baculoviral IAP repeat containing 3)
- FOSB (FosB proto-oncogene, AP-1 transcription factor subunit)
- PLIN2 (perilipin 2)
- RPL36A (ribosomal protein L36a)
- HIVEP2 (HIVEP zinc finger 2)
- CCDC186 (coiled-coil domain containing 186)
- LCN2 (lipocalin 2)
- APOA2 (apolipoprotein A2)
- RPL34 (ribosomal protein L34)
- APOC1 (apolipoprotein C1)
- TLE4 (TLE family member 4, transcriptional corepressor)
- SLC9A1 (solute carrier family 9 member A1)
- RPLP1 (ribosomal protein lateral stalk subunit P1)
- ATXN1 (ataxin 1)
- ZBTB10 (zinc finger and BTB domain containing 10)
- RPL9 (ribosomal protein L9)
- LMNA (lamin A/C)
- PPP1R13B (protein phosphatase 1 regulatory subunit 13B)
- SLC22A23 (solute carrier family 22 member 23)
- UGDH (UDP-glucose 6-dehydrogenase)
- IQSEC1 (IQ motif and Sec7 domain ArfGEF 1)
- UGP2 (UDP-glucose pyrophosphorylase 2)
- ATF7IP2 (activating transcription factor 7 interacting protein 2)
- RPS6 (ribosomal protein S6)
- HBP1 (HMG-box transcription factor 1)
- TPI1 (triosephosphate isomerase 1)
- KDM4B (lysine demethylase 4B)
- TIMP2 (TIMP metallopeptidase inhibitor 2)
- HMGA1 (high mobility group AT-hook 1)
- PMM2 (phosphomannomutase 2)
- HILPDA (hypoxia inducible lipid droplet associated)
- ENO1 (enolase 1)
- GMDS (GDP-mannose 4,6-dehydratase)
- GOLGB1 (golgin B1)
- IRF2BP2 (interferon regulatory factor 2 binding protein 2)
- ADM (adrenomedullin)
- PDE8A (phosphodiesterase 8A)
- RPL19 (ribosomal protein L19)
- CST3 (cystatin C)
- EXT1 (exostosin glycosyltransferase 1)
- MXI1 (MAX interactor 1, dimerization protein)
- FOS (Fos proto-oncogene, AP-1 transcription factor subunit)
- FAM53C (family with sequence similarity 53 member C)
- RPS24 (ribosomal protein S24)
- CEBPD (CCAAT enhancer binding protein delta)
- RPS10 (ribosomal protein S10)
- CSTB (cystatin B)
- NAP1L1 (nucleosome assembly protein 1 like 1)
- EGFR (epidermal growth factor receptor)
- RPL38 (ribosomal protein L38)
- RPL27 (ribosomal protein L27)
- TRA2A (transformer 2 alpha homolog)
- ZNF451 (zinc finger protein 451)
- GNAS (GNAS complex locus)
- ASCC3 (activating signal cointegrator 1 complex subunit 3)
- TBCK (TBC1 domain containing kinase)
- BNIP3L (BCL2 interacting protein 3 like)

Gene list: Brimonidine_HepG2/C3A
Brimonidine perturbation in HepG2/C3A cell line (Tahoe Therapeutics)
